harmol-7320
Homo sapiens, Harmonizome dataset CMAP Signatures of Differentially Expressed Genes for Small Molecules

Set type: small molecule perturbation
Association: gene-small molecule associations by differential expression of gene following small molecule perturbation
Measurement: gene expression by microarray

Increased expression (99):
AMBRA1 BAZ1B CBX5 CBX6 CDH12 CHPF CHTOP CLCA1 CLK3 CNTNAP2 CNTNAP3B CROCC CSTF3 CTC1 CTSF CUL7 DAGLA DHFR EXOC7 FLJ11292 FLJ42627 FST FYB1 GAS7 GCAT
GUCY1B2 H3C2 HAPLN1 HDAC9 HNRNPD HOXA4 IFT70A IL1RAP JHY JMJD6 KCNAB1 KMT2A KRT17 KRT19P2 LAMC3 LARP6 LOC157562 LRP1 LRRC61 LSM4 LUC7L MAOA MIA2 MID1 MTSS2
MYH3 N4BP2L2 NAA80 NF2 NNMT OPRPN PAK3 PALM PAQR6 PCOTH PDCD6 PDGFRA PHF7 PRMT2IP PTGDS RAD54L RASSF7 RELB RGS5 RPL23AP32 RPS3A RSL1D1 SARM1 SCG2 SCIN
SEMA3B SENP3 SLC14A1 SLC1A4 SLC25A23 SLC5A2 SMC4 SNAPC5 SPACA9 SRPX2 ST6GAL1 STON1 SYT17 TAF9B TAPBP TEDC2 TMEM231 TOP3A TOP3B TOX WHRN XRCC4 ZNF358 ZNF862

Decreased expression (98):
- AEN (apoptosis enhancing nuclease)
- AKR1B1 (aldo-keto reductase family 1 member B)
- ANKFY1 (ankyrin repeat and FYVE domain containing 1)
- ARF5 (ARF GTPase 5)
- ARMCX5 (armadillo repeat containing X-linked 5)
- ATG16L1 (autophagy related 16 like 1)
- BCL11B (BCL11 transcription factor B)
- BCL2L2 (BCL2 like 2)
- BEX4 (brain expressed X-linked 4)
- CCRL2 (C-C motif chemokine receptor like 2)
- CYP17A1 (cytochrome P450 family 17 subfamily A member 1)
- DLK1 (delta like non-canonical Notch ligand 1)
- DLL3 (delta like canonical Notch ligand 3)
- DNAJC24 (DnaJ heat shock protein family (Hsp40) member C24)
- ELP3 (elongator acetyltransferase complex subunit 3)
- EML4 (EMAP like 4)
- EOGT (EGF domain specific O-linked N-acetylglucosamine transferase)
- EXOC5 (exocyst complex component 5)
- EYA4 (EYA transcriptional coactivator and phosphatase 4)
- FAM131B (family with sequence similarity 131 member B)
- FER (FER tyrosine kinase)
- FIP1L1 (factor interacting with PAPOLA and CPSF1)
- FNTB (farnesyltransferase, CAAX box, subunit beta)
- FPGS (folylpolyglutamate synthase)
- FPGT (fucose-1-phosphate guanylyltransferase)
- GABPA (GA binding protein transcription factor subunit alpha)
- GCNT2 (glucosaminyl (N-acetyl) transferase 2 (I blood group))
- GID4 (GID complex subunit 4 homolog)
- GLCE (glucuronic acid epimerase)
- GPR87 (G protein-coupled receptor 87)
- H1-0 (H1.0 linker histone)
- H3C8 (H3 clustered histone 8)
- HERPUD1 (homocysteine inducible ER protein with ubiquitin like domain 1)
- HIRA (histone cell cycle regulator)
- HIVEP1 (HIVEP zinc finger 1)
- HMOX1 (heme oxygenase 1)
- HP1BP3 (heterochromatin protein 1 binding protein 3)
- HSD3B2 (hydroxy-delta-5-steroid dehydrogenase, 3 beta- and steroid delta-isomerase 2)
- HSPB8 (heat shock protein family B (small) member 8)
- IRF6 (interferon regulatory factor 6)
- KCNJ2 (potassium inwardly rectifying channel subfamily J member 2)
- KIF13B (kinesin family member 13B)
- LMNB1 (lamin B1)
- MANEA (mannosidase endo-alpha)
- MBTPS2 (membrane bound transcription factor peptidase, site 2)
- MCTP1 (multiple C2 and transmembrane domain containing 1)
- MEIS1 (Meis homeobox 1)
- METTL16 (methyltransferase 16, RNA N6-adenosine)
- MKLN1 (muskelin 1)
- MMP1 (matrix metallopeptidase 1)
- MOCOS (molybdenum cofactor sulfurase)
- NOL8 (nucleolar protein 8)
- NUDT3 (nudix hydrolase 3)
- NXPH4 (neurexophilin 4)
- OFD1 (OFD1 centriole and centriolar satellite protein)
- OSMR (oncostatin M receptor)
- OTUB2 (OTU deubiquitinase, ubiquitin aldehyde binding 2)
- PDLIM2 (PDZ and LIM domain 2)
- PDZD2 (PDZ domain containing 2)
- PIM2 (Pim-2 proto-oncogene, serine/threonine kinase)
- PLD2 (phospholipase D2)
- POLA2 (DNA polymerase alpha 2, accessory subunit)
- PPP1R9A (protein phosphatase 1 regulatory subunit 9A)
- PRICKLE3 (prickle planar cell polarity protein 3)
- PRMT7 (protein arginine methyltransferase 7)
- PRPF39 (pre-mRNA processing factor 39)
- PTPN14 (protein tyrosine phosphatase non-receptor type 14)
- PUS7L (pseudouridine synthase 7 like)
- RAB11FIP1 (RAB11 family interacting protein 1)
- RIN1 (Ras and Rab interactor 1)
- RNF121 (ring finger protein 121)
- RRN3 (RNA polymerase I transcription factor RRN3)
- SCAF8 (SR-related CTD associated factor 8)
- SCARA3 (scavenger receptor class A member 3)
- SCYL2 (SCY1 like pseudokinase 2)
- SERPINB8 (serpin family B member 8)
- SGPP1 (sphingosine-1-phosphate phosphatase 1)
- SH2D4A (SH2 domain containing 4A)
- SLC35H1 (solute carrier family 35 member H1)
- SPC25 (SPC25 component of NDC80 kinetochore complex)
- ST3GAL5 (ST3 beta-galactoside alpha-2,3-sialyltransferase 5)
- STAR (steroidogenic acute regulatory protein)
- SUPT3H (SPT3 homolog, SAGA and STAGA complex component)
- SYNC (syncoilin, intermediate filament protein)
- TBXAS1 (thromboxane A synthase 1)
- TCEAL1 (transcription elongation factor A like 1)
- TCTN1 (tectonic family member 1)
- TIMM10B (translocase of inner mitochondrial membrane 10B)
- TRMT11 (tRNA methyltransferase 11)
- TSPAN1 (tetraspanin 1)
- UGGT1 (UDP-glucose glycoprotein glucosyltransferase 1)
- ULBP2 (UL16 binding protein 2)
- UTP6 (UTP6 small subunit processome component)
- XPA (XPA, DNA damage recognition and repair factor)
- ZBTB3 (zinc finger and BTB domain containing 3)
- ZNF112 (zinc finger protein 112)
- ZNF322P1 (zinc finger protein 322 pseudogene 1)
- ZNF33B (zinc finger protein 33B)
